Set: SD-6-035-B2
Species: Homo sapiens
Database: Enrichr library LINCS L1000 Chem Pert Consensus Sigs
Set type: genes differentially expressed after treatment with a drug or compound
Resource: https://maayanlab.cloud/sigcom-lincs/#/Download

Up-regulated or higher (245):
CCNF, MT1HL1, ID4, KIF14, MX2, SULF1, MAST4, BCAT1, PPP2R5E, RNASEH2A, CXCL10, PDE8B, TKTL1, IFIT1, ZNF160, ISOC1, FDX1, MT1F, SNX11, IGF2BP3, MMP7, RGS1, ITPKB, GASK1B, GPRC5B,
RASSF4, GLDC, PTPRD, DDX47, SLC35A5, BFAR, ATP8B1, ZNF430, SCGB2A2, SLC2A3, KCNK5, COL9A3, KANK1, BARD1, YTHDF1, BTK, MED13, THBS2, IFI44L, KCNJ16, APOC1, MT1H, MYLIP, QKI, TBCB,
ISG20, IFIT2, HERC5, BBOX1, IRX5, FBP1, MAGT1, KCNMA1, NCAPG, POSTN, TCEAL2, SPP1, SLC39A14, PLEKHB1, GPM6B, EFHD1, KRT14, OAS1, SCYL3, ZNF586, ITPRID2, GATM, KCNN2, IFIH1, TSPO,
CD37, NXT2, EAF2, TMEM45A, GOLGA8H, UGT2B28, ARHGDIB, SCN3A, EDEM3, STAG2, FEZ2, CD9, HPGD, SPINK1, FCGBP, DSP, ADGRG6, PRTN3, TNFSF10, JAM3, PRDX1, TGIF2, ACD, EIF3J, LAMP5,
EVI2A, HMG20B, CAPG, AZU1, HAL, SPARC, SCG5, RNASE2, CDH3, CYP27B1, HMGA2, IL6ST, CXCL14, CLU, HMGCS2, SLC2A5, ST3GAL5, ST6GAL1, AQP3, ARNT2, CDS2, PHACTR2, KCNJ15, ZNF331, FANCL,
CXCL11, COL11A1, CBX1, JADE2, NEBL, FKBP4, PTTG1, IL6R, HOPX, MATN2, OMG, MAL, PIP, SLC1A4, CPD, HAMP, ANXA10, ISG15, STK38L, INPP4B, CX3CR1, GBA3, HIPK3, SCAND1, SPOCK1,
BLM, PDGFD, DHRS2, GINS2, S100A7, SHB, ITGB1BP1, ZCCHC10, SIRPA, NRN1, TFEC, NREP, RGS4, NANOG, COMT, ITFG1, PLP1, RFTN1, GRB2, AGT, CTPS1, FAM234B, PPFIA1, APOC2, RSAD2,
CYBA, IFI6, TNS3, MBP, PLOD2, PBX3, ZNF512B, C2CD5, SEMA5A, FBN2, OXTR, TEX2, CHI3L1, STK10, TLK2, FASTKD5, CEP350, PTPRZ1, SPINT2, GTPBP8, FSD1, PRL, LILRB4, MEIS2, HSPA2,
LRP4, GALNT6, YRDC, BCL11A, LMO2, IFIT3, TSLIG3A, NOTCH2NLA, SLC35D1, COG7, SPEN, HSD17B11, XYLT1, CALML5, CD164, TMED3, KRAS, TFEB, RASSF2, EMP3, FGFR3, NAV3, CCNE2, ARMCX1, TNFRSF11B,
RNH1, NUP85, SCRG1, LONP2, PCP4, SOX10, GLA, PEG3, TMEM255A, PTBP1, CXCL9, SGK1, ACAT2, SLC12A2, CACYBP, ZNF91, GGH, BPHL, WT1, TLR4

Down-regulated or lower (246):
ABCC3, ACTA1, ACTA2, ACTB, ACTN2, ADAM9, ADAMTS5, ADH1B, ADH5, ADM, AGR2, AK1, AKR1B10, AKR1C3, ALDH1A2, ANPEP, ANXA3, AP2A2, APOBEC3G, ASNS, ASS1, ATF3, BEX4, BHLHE41, BHMT2,
BMI1, BPI, C1R, C1S, C3, C4BPA, C7, CAMK2N1, CAV1, CCL13, CCL18, CCL4, CCN1, CCN2, CD163, CD209, CD248, CDC42, CDKN1A, CEACAM8, CH25H, CHAC1, CHMP4A, CHN1, CITED2,
CKM, CLC, CLCA4, CLDN7, CLGN, CLTC, COL15A1, COL6A2, COLEC12, COX7A1, CSGALNACT1, CST1, CXCL1, CXCL5, CXCL8, CYP1B1, DDIT4, DEFA4, DHRS7, DPT, DUSP5, E2F2, EFNB2, EGR3, EIF1AY,
EIF5B, F13A1, FAM171A1, FBLN1, FGF13, FMO3, FOSB, FUCA1, G0S2, GABRE, GABRP, GCNT3, GDF15, GLUL, GNAI1, GSTT1, GZMB, HBB, HBD, HLA-DQA1, HMOX1, HOXB6, HOXC6, HP, IARS2,
IDO1, IFI30, IGFBP2, IGFBP5, IL1R1, IL32, IL6, ISLR, ITPR3, JAK1, KDM5B, KDM5D, KLF13, KLF6, KLHL41, KLK2, KRT19, LAMB3, LAMP3, LBH, LCK, LEF1, LGALS3, LGR5, LIMCH1,
LRRFIP1, LSM5, LUM, MAB21L2, MAFB, MALL, MAOA, MARCKS, MCOLN1, MDK, MFAP4, MGP, MID1IP1, MLXIP, MME, MMP10, MMP19, MMP3, MMP9, MPO, MPP1, MXRA5, MXRA7, MYL1, MYL2,
MYO1B, NBPF10, NELL2, NFATC3, NLGN4X, NMT2, NOTCH3, NRP1, NUPR1, NVL, OLFML2B, OLFML3, P2RX5, PAGE4, PALLD, PCOLCE, PCSK5, PCSK6, PDE10A, PDE4A, PDE9A, PDIA3, PFKM, PHLDA1, PID1,
PLA2G2A, PLIN1, PLXNA2, PMEPA1, POLR2G, POPDC3, PPBP, PPL, PPM1A, PPP3CA, PRF1, PRSS12, PTGS2, PTP4A1, PYGM, RACGAP1, RAD23B, RAMP1, RBP1, RCAN2, RCOR1, RLN1, RNASE1, RND3, RPS4Y1,
RRAD, S100A10, S100P, SELENBP1, SEMA3C, SERPINB1, SERPINB2, SERPINB5, SERPINB9, SERPING1, SLC3A2, SLC7A8, SLN, SMPX, SPARCL1, SPON2, SPRY1, SRP9, SRPX2, STC1, STK17A, STK26, TBC1D9, TBX3, TCAF1,
TGFA, TGFBI, TIMM9, TMPRSS2, TMPRSS3, TNNC1, TNNC2, TP53I3, TPBG, TPPP3, TPSAB1, TSC22D1, TSPAN1, TSPAN7, TSPYL5, TTN, UCP2, UGP2, VWF, XK, ZDHHC11
